Organism: Homo sapiens
Source: Harmonizome dataset Tahoe Therapeutics Tahoe 100M Perturbation Atlas
Set type: drug perturbation
Association: gene-drug perturbation associations by differential expression of gene following drug perturbation
Measurement: gene expression by RNA-seq

Increased expression (100):
- LMO7 (LIM domain 7)
- CEACAM5 (CEA cell adhesion molecule 5)
- TPT1 (tumor protein, translationally-controlled 1)
- SPTBN1 (spectrin beta, non-erythrocytic 1)
- EMP1 (epithelial membrane protein 1)
- MBNL2 (muscleblind like splicing regulator 2)
- ANXA2 (annexin A2)
- ITGA2 (integrin subunit alpha 2)
- SEPTIN9 (septin 9)
- ASPH (aspartate beta-hydroxylase)
- GPRC5A (G protein-coupled receptor class C group 5 member A)
- CEMIP (cell migration inducing hyaluronidase 1)
- FNDC3B (fibronectin type III domain containing 3B)
- INTS6 (integrator complex subunit 6)
- AKAP13 (A-kinase anchoring protein 13)
- MCU (mitochondrial calcium uniporter)
- ANXA1 (annexin A1)
- CYP3A5 (cytochrome P450 family 3 subfamily A member 5)
- GMDS (GDP-mannose 4,6-dehydratase)
- TMC5 (transmembrane channel like 5)
- ZSWIM6 (zinc finger SWIM-type containing 6)
- MYO1E (myosin IE)
- EFNB2 (ephrin B2)
- HSPA8 (heat shock protein family A (Hsp70) member 8)
- PTPRK (protein tyrosine phosphatase receptor type K)
- RPL26 (ribosomal protein L26)
- TNFRSF21 (TNF receptor superfamily member 21)
- ATXN1 (ataxin 1)
- CD55 (CD55 molecule (Cromer blood group))
- TJP1 (tight junction protein 1)
- GDA (guanine deaminase)
- FLNB (filamin B)
- EXT1 (exostosin glycosyltransferase 1)
- FAT1 (FAT atypical cadherin 1)
- PCSK5 (proprotein convertase subtilisin/kexin type 5)
- CAPN8 (calpain 8)
- MPRIP (myosin phosphatase Rho interacting protein)
- NCEH1 (neutral cholesterol ester hydrolase 1)
- LPP (LIM domain containing preferred translocation partner in lipoma)
- SMAD3 (SMAD family member 3)
- MYOF (myoferlin)
- PTPRN2 (protein tyrosine phosphatase receptor type N2)
- BAIAP2L1 (BAR/IMD domain containing adaptor protein 2 like 1)
- EEPD1 (endonuclease/exonuclease/phosphatase family domain containing 1)
- S100P (S100 calcium binding protein P)
- CYSTM1 (cysteine rich transmembrane module containing 1)
- EFNA5 (ephrin A5)
- CTNNB1 (catenin beta 1)
- MBNL1 (muscleblind like splicing regulator 1)
- AHR (aryl hydrocarbon receptor)
- PLEC (plectin)
- RPS3 (ribosomal protein S3)
- RPS12 (ribosomal protein S12)
- HNRNPA2B1 (heterogeneous nuclear ribonucleoprotein A2/B1)
- ZC3H12B (zinc finger CCCH-type containing 12B)
- VMP1 (vacuole membrane protein 1)
- SLC38A2 (solute carrier family 38 member 2)
- AHNAK2 (AHNAK nucleoprotein 2)
- CRIM1 (cysteine rich transmembrane BMP regulator 1)
- TMTC2 (transmembrane O-mannosyltransferase targeting cadherins 2)
- LAMA4 (laminin subunit alpha 4)
- SPTAN1 (spectrin alpha, non-erythrocytic 1)
- NEDD4L (NEDD4 like E3 ubiquitin protein ligase)
- SLC7A11 (solute carrier family 7 member 11)
- KLHL29 (kelch like family member 29)
- IFI6 (interferon alpha inducible protein 6)
- HMGA1 (high mobility group AT-hook 1)
- SLC20A2 (solute carrier family 20 member 2)
- EPS8 (EGFR pathway substrate 8, signaling adaptor)
- KRT86 (keratin 86)
- MGAT5 (alpha-1,6-mannosylglycoprotein 6-beta-N-acetylglucosaminyltransferase)
- ATF7IP2 (activating transcription factor 7 interacting protein 2)
- ITGA3 (integrin subunit alpha 3)
- SGMS2 (sphingomyelin synthase 2)
- PDLIM5 (PDZ and LIM domain 5)
- RPL37A (ribosomal protein L37a)
- POF1B (POF1B actin binding protein)
- CEACAM6 (CEA cell adhesion molecule 6)
- RPS25 (ribosomal protein S25)
- SNX9 (sorting nexin 9)
- SHB (SH2 domain containing adaptor protein B)
- DOCK5 (dedicator of cytokinesis 5)
- RASEF (RAS and EF-hand domain containing)
- MACC1 (MET transcriptional regulator MACC1)
- EHBP1 (EH domain binding protein 1)
- CATSPERB (catsper channel auxiliary subunit beta)
- SIK3 (SIK family kinase 3)
- ERN1 (endoplasmic reticulum to nucleus signaling 1)
- TGFA (transforming growth factor alpha)
- AREG (amphiregulin)
- APLP2 (amyloid beta precursor like protein 2)
- BACE2 (beta-secretase 2)
- RNF213 (ring finger protein 213)
- BCL2L1 (BCL2 like 1)
- MCL1 (MCL1 apoptosis regulator, BCL2 family member)
- FOXO3 (forkhead box O3)
- RPL6 (ribosomal protein L6)
- RPL13A (ribosomal protein L13a)
- SH3RF1 (SH3 domain containing ring finger 1)
- UMAD1 (UBAP1-MVB12-associated (UMA) domain containing 1)

Decreased expression (100):
- NPSR1 (neuropeptide S receptor 1)
- PTMA (prothymosin alpha)
- HSP90B1 (heat shock protein 90 beta family member 1)
- FGFR2 (fibroblast growth factor receptor 2)
- TMSB10 (thymosin beta 10)
- RPS6 (ribosomal protein S6)
- PDIA3 (protein disulfide isomerase family A member 3)
- HSP90AA1 (heat shock protein 90 alpha family class A member 1)
- RPLP1 (ribosomal protein lateral stalk subunit P1)
- HSPA5 (heat shock protein family A (Hsp70) member 5)
- SYNE2 (spectrin repeat containing nuclear envelope protein 2)
- FTL (ferritin light chain)
- CDK6 (cyclin dependent kinase 6)
- GARS1 (glycyl-tRNA synthetase 1)
- GOLGA4 (golgin A4)
- TOP2A (DNA topoisomerase II alpha)
- P4HA1 (prolyl 4-hydroxylase subunit alpha 1)
- HSPD1 (heat shock protein family D (Hsp60) member 1)
- WDR45B (WD repeat domain 45B)
- TMEM123 (transmembrane protein 123)
- PPDPF (pancreatic progenitor cell differentiation and proliferation factor)
- PABPC1 (poly(A) binding protein cytoplasmic 1)
- KPNB1 (karyopherin subunit beta 1)
- TES (testin LIM domain protein)
- SLC38A1 (solute carrier family 38 member 1)
- PDIA6 (protein disulfide isomerase family A member 6)
- CBX3 (chromobox 3)
- SRRM2 (serine/arginine repetitive matrix 2)
- KRT18 (keratin 18)
- PKM (pyruvate kinase M1/2)
- S100A6 (S100 calcium binding protein A6)
- ANP32B (acidic nuclear phosphoprotein 32 family member B)
- IARS1 (isoleucyl-tRNA synthetase 1)
- DEK (DEK proto-oncogene)
- RBM39 (RNA binding motif protein 39)
- GFPT1 (glutamine--fructose-6-phosphate transaminase 1)
- CD46 (CD46 molecule)
- XPO1 (exportin 1)
- RRBP1 (ribosome binding protein 1)
- VEGFA (vascular endothelial growth factor A)
- ZNF292 (zinc finger protein 292)
- AGR2 (anterior gradient 2, protein disulphide isomerase family member)
- HSP90AB1 (heat shock protein 90 alpha family class B member 1)
- CANX (calnexin)
- DLG1 (discs large MAGUK scaffold protein 1)
- RAB6A (RAB6A, member RAS oncogene family)
- MAML2 (mastermind like transcriptional coactivator 2)
- TAF15 (TATA-box binding protein associated factor 15)
- HMGB1 (high mobility group box 1)
- ANLN (anillin, actin binding protein)
- ATF5 (activating transcription factor 5)
- RSF1 (remodeling and spacing factor 1)
- B2M (beta-2-microglobulin)
- TAX1BP1 (Tax1 binding protein 1)
- YWHAZ (tyrosine 3-monooxygenase/tryptophan 5-monooxygenase activation protein zeta)
- NUCKS1 (nuclear casein kinase and cyclin dependent kinase substrate 1)
- CLDN7 (claudin 7)
- NEDD9 (neural precursor cell expressed, developmentally down-regulated 9)
- SET (SET nuclear proto-oncogene)
- KMT2E (lysine methyltransferase 2E (inactive))
- SMC4 (structural maintenance of chromosomes 4)
- ARL6IP1 (ARL6 interacting reticulophagy regulator 1)
- RBM25 (RNA binding motif protein 25)
- KMT2A (lysine methyltransferase 2A)
- TAF1D (TATA-box binding protein associated factor, RNA polymerase I subunit D)
- BIRC6 (baculoviral IAP repeat containing 6)
- LOC112694756 (uncharaterized LOC112694756)
- HSD17B12 (hydroxysteroid 17-beta dehydrogenase 12)
- TRPS1 (transcriptional repressor GATA binding 1)
- ACBD3 (acyl-CoA binding domain containing 3)
- RPLP0 (ribosomal protein lateral stalk subunit P0)
- ZMYND8 (zinc finger MYND-type containing 8)
- PCM1 (pericentriolar material 1)
- TMBIM6 (transmembrane BAX inhibitor motif containing 6)
- TRAM1 (translocation associated membrane protein 1)
- GNAS (GNAS complex locus)
- EIF2AK1 (eukaryotic translation initiation factor 2 alpha kinase 1)
- HSPA9 (heat shock protein family A (Hsp70) member 9)
- KDM2A (lysine demethylase 2A)
- ADD3 (adducin 3)
- SLC25A36 (solute carrier family 25 member 36)
- THOC2 (THO complex subunit 2)
- EIF2S2 (eukaryotic translation initiation factor 2 subunit beta)
- PRKDC (protein kinase, DNA-activated, catalytic subunit)
- NDRG1 (N-myc downstream regulated 1)
- RAB2A (RAB2A, member RAS oncogene family)
- SEC62 (SEC62 preprotein translocation factor)
- LYZ (lysozyme)
- CENPF (centromere protein F)
- ENO1 (enolase 1)
- RAD21 (RAD21 cohesin complex component)
- RALA (RAS like proto-oncogene A)
- C1GALT1 (core 1 synthase, glycoprotein-N-acetylgalactosamine 3-beta-galactosyltransferase 1)
- GSTP1 (glutathione S-transferase pi 1)
- LMAN1 (lectin, mannose binding 1)
- CEP57 (centrosomal protein 57)
- DIAPH3 (diaphanous related formin 3)
- SETD5 (SET domain containing 5)
- RPS4X (ribosomal protein S4 X-linked)
- RPL19 (ribosomal protein L19)

Gene set: Lapatinib ditosylate_KATO III
Lapatinib ditosylate perturbation in KATO III cell line (Tahoe Therapeutics)
